# Pramoxine-526 mg/kg in Corn Oil-Rat-Heart-1d

Organism: Rattus norvegicus
Source: Enrichr library DrugMatrix
Set type: genes differentially expressed in rat or human cells and tissues after a compound
Resource: https://ntp.niehs.nih.gov/drugmatrix/

Up-regulated or higher (261):
Abcb10, Abcc1, Abcc4, Abi1, Abra, Acadm, Acta1, Actl6a, Adam15, Adamts1, Add3, Adora3, Ahdc1, Akap1, Alcam, Anp32a, Aoc3, Arid1b, Asxl1, Atf3, Atp2b1, Atp5mc3, Banf1, Bckdhb, Bhlhe41,
Bmpr2, Btg2, C1qb, C1qc, Camk2g, Capn15, Cbx6, Ccdc86, Ccnd2, Ccng1, Ccnt2, Cd47, Cdc42, Cdh13, Cdk19, Cebpd, Chd4, Chd7, Chst10, Cipc, Cisd2, Clic2, Clns1a, Cnot7, Cops4,
Copz1, Cpd, Cpne3, Creg1, Csde1, Cul3, Cxxc5, Dapk1, Dcn, Ddx24, Ddx6, Desi2, Dhrs7c, Dlc1, Dnajc15, Dpp7, Dsp, Echs1, Eif2s1, Ephx2, Eps8, Erg, Exosc4, Fam98a, Fhip2a,
Fkbp5, Folr1, Foxa3, Fth1, Fyttd1, Gadd45a, Galnt2, Gapvd1, Gatad2a, Gda, Ghdc, Git2, Glod5, Gnao1, Golga4, Gpatch8, Gpc1, Gpr21, Hddc2, Hip1, Hipk2, Hmga2, Hrc, Hrg, Id1,
Igfbp5, Immt, Inhbe, Ints13, Irf2bpl, Itga7, Itgb1bp2, Itm2c, Ivns1abp, Jade1, Kcnj12, Kcnk3, Kdm5b, Klf4, Klf6, Klf7, Klf9, Kmt2e, Kmt5a, Laptm4b, Ldb3, Lman1, Lmcd1, Lmod2, LOC100125365,
Lrp1, Lrp6, Lsm5, Lypla2, Macrod1, Maf, Mat2b, Med1, Mef2a, Mgat3, Mlip, Mmp2, Mpp1, Mrfap1, Mrpl16, Mrpl18, Mrpl28, Mrpl43, Mrpl45, Mrps5, Mrps7, Msl2, Mtdh, Mtmr9, Mxd4,
Myadml2, Mylk3, Myo9b, Nav1, Ndufaf8, Nf1, Nfib, Nlgn2, Nt5e, Oxr1, P4ha2, Palm2akap2, Papola, Pcmtd2, Pcolce, Pdia3, Pdlim3, Pdlim5, Pecr, Pgap2, Phlda1, Phospho1, Plcd1, Plpp3, Poglut3,
Popdc2, Ppp3ca, Ppp4r3a, Prkar2a, Psen1, Psma4, Psma6, Psmc2, Psmc5, Psmd4, Psmd6, Psme1, Psmg1, Pts, Pum1, Pxmp4, Qki, Rab8b, Rabl6, Rai14, Rbm25l1, Rbms3, Rcor1, Rfx1, Rnf166,
Rpl23, Rpp14, Rps19, Rraga, Rtn4, S100a4, S100a9, Sars1, Scn4a, Scn7a, Serpini2, Sertad1, Sertad2, Sf3b2, Shmt2, Slc25a30, Slc25a4, Spon1, Spop, Sptbn1, Srrm2, Stat3, Stt3b, Sugp2, Dst,
Synj2, Tacr1, Tcea3, Tceal9, Tcf4, Tcp1, Tmed7, Tmed9, Tmem256, Tnf, Tob2, Tor1aip1, Tpm2, Trim72, Trrap, Tsc22d4, Ttc28, Tubb4b, Txlnb, Txnip, Tyrobp, Ube2b, Ube2r2, Ubqln4, Usp2,
Usp7, Utp3, Vezf1, Vps51, Wbp2, Wdfy1, Wdr12, Wdr37, Wipf1, Xirp1, Ybx1

Down-regulated or lower (339):
Abtb2, Acaa2, Acadl, Acads, Acadvl, Acat1, Acot13, Acox1, Acsl1, Actn2, Adprhl1, Auh, Akr1a1, Alas2, Aldh6a1, Amfr, Ankrd10, Araf, Arf4, Arhgap21, Arid2, Arl8b, Atp5f1a, Atp5f1c, Atp5f1d,
Atp5mc1, Atp5mc2, Atp5mf, Atp5pb, Atp5po, Bag3, Barhl1, Bcap31, Bckdk, Bmal1, Bri3, Bsg, Btbd1, Btf3, Bzw2, C20h6orf136, C7h8orf82, Calm2, Calm3, Cav1, Cavin1, Ccni, Cd36, Cd74, Chchd3,
Chchd4, Chordc1, Chpt1, Churc1, Ckm, Clpx, Cltc, Clu, Cmbl, Coa5, Col4a5, Col6a1, Col6a3, Cops9, Coq10a, Cox5a, Cox6a2, Cox7a2l, Cox7b, Cox8b, Cpt1b, Cpt2, Crat, Cryab, Cs,
Csrp1, Csrp3, Ctsd, Cycs, Decr1, Depp1, Dlat, Dnaja2, Dnpep, Dram2, Dstn, Dusp2, Dync1i2, Eef1g, Egln3, Eif3a, Eln, Etfb, Ezr, Fabp4, Fblim1, Fbxw5, Fermt2, Fh, Fhl1,
Fhl2, Fkbp1a, G0s2, Gabarap, Gbe1, Gdi2, Gja1, Gnb1, Gpha2, Grn, Gspt1, Habp4, Hadh, Hadhb, Hcfc1r1, Hhatl, Hk1, Hnrnpk, Hprt1, Hrk, Hsbp1, Hspa5, Hspb6, Hspb7, Ibsp,
Idh3a, Idh3g, Inha, Inpp5b, Ivd, Kank1, Kcna2, Kcnt1, Kiaa0930, Kiaa1191, Klc1, Kmt2b, Lage3, Lamb1, Lamp1, Lamtor2, Ldha, Ldhal1, Ldhb, Lgals1, LOC120101643, LOC685548, LOC690109, Lrpprc, Ltap1,
Ltbp4, Luc7l2, Lum, Maf1, Manf, Mavs, Mcee, Mcrip2, Mdh1, Mdh2, Memo1, Mfn2, Mgp, Micos10, Mif, Mims1, Mmp14, Mpc1, Mrpl27, Mrpl41, Mrpl42, Mrpl53, Mrps14, Mrps30, Mrps35,
Msl3, Mtch2, Mtmr2, Mtx2, Muc17, Mybpc3, Myh9, Myl3, Nap1l4, Ndufa10l1, Ndufa5, Ndufb10, Ndufb5, Ndufb7, Ndufs2, Ndufs6, Ndufs7, Ndufv2, Neurl2, Nexn, Ngdn, Nisch, Nme2, Nnt, Nptn,
Nrep, Nudt4, Nudt7, Olr1, Oxa1l, P4hb, Pacc1, Pacsin2, Park7, Pcbp1, Pde4dip, Pdk1, Pdk2, Penk, Perp, Pgam1, Pgk1, Phldb1, Pla2g5, Plekhb2, Pln, Plpp7, Pmpca, Pnrc2, Pofut2,
Ppp1r14c, Ppp2cb, Ppp2r1b, Prdx1, Prdx2, Prkar1a, Prph, Psma1, Ptgr2, Ptp4a3, Ptpn11, Pxmp2, Rab11a, Rab11b, Rab5if, Rack1, Raly, Ranbp9, Rbbp7, Rbm39, Rcan2, Retsat, Rhot1, Rita1, Rnf10,
Rnpep, Rpl10, Rpl10a, Rpl29, Rpl32, Rps10, Rps11, Rps20, Rps6, Rps8, Rpsa, Rrp7a, RT1-Da, Sap30bp, Scp2, Sdcbp, Sdhb, Sdhd, Sec31a, Selenof, Selenop, Selenow, Serf2, Sert1, Sh3bgr,
Slc16a1, Slc25a3, Slc2a4, Slc38a2, Slc7a12, Smad5, Smap2, Smim7, Smpd1, Snrpb, Snw1, Snx3, Sod2, Son, Sorbs1, Sox18, Sparc, Sparcl1, Spink8, Srsf5, St3gal5, Stard7, Stmn1, Sub1, Suclg1,
Sult1e1, Sypl1, Tfrc, Tgm2, Timm10, Timm17a, Tln2, Tmcc2, Tmed2, Tmem11, Tmem126a, Tmod1, Tnni3, Tnni3k, Tpm1, Tpm4, Tpt1, Trak1, Trak2, Trappc2, Tsc22d1, Txndc15, Ube2j2, Ucp2, Ugp2,
Unc5a, Uqcrc2, Uqcrh, Usp28, Vdac3, Vegfa, Vegfb, Wdr1, Wdr13, Wdr83os, Wsb2, Ywhah, Zeb1, Zfp36l1
